CPC009 HA1E 6H-BRD-K18724229-10.0
Homo sapiens, Enrichr library LINCS L1000 Chem Pert

Set type: genes differentially expressed after treatment with a drug or compound
Resource: https://clue.io/

Up-regulated or higher (102):
- HAB1
- ASGR1 (asialoglycoprotein receptor 1)
- TGM1 (transglutaminase 1)
- CA4 (carbonic anhydrase 4)
- HTR3A (5-hydroxytryptamine receptor 3A)
- LILRB3 (leukocyte immunoglobulin like receptor B3)
- TUBB6 (tubulin beta 6 class V)
- IL22RA1 (interleukin 22 receptor subunit alpha 1)
- NR4A3 (nuclear receptor subfamily 4 group A member 3)
- SOS2 (SOS Ras/Rho guanine nucleotide exchange factor 2)
- CDC45 (cell division cycle 45)
- CACTIN (cactin, spliceosome C complex subunit)
- DPT (dermatopontin)
- KRT5 (keratin 5)
- GHR (growth hormone receptor)
- ISOC1 (isochorismatase domain containing 1)
- AHCYL2 (adenosylhomocysteinase like 2)
- SYNRG (synergin gamma)
- PPP1CB (protein phosphatase 1 catalytic subunit beta)
- ARG2 (arginase 2)
- TRPM3 (transient receptor potential cation channel subfamily M member 3)
- ITGA2 (integrin subunit alpha 2)
- CCKBR (cholecystokinin B receptor)
- HDAC6 (histone deacetylase 6)
- C2orf72 (chromosome 2 open reading frame 72)
- XRCC4 (X-ray repair cross complementing 4)
- KCNJ12 (potassium inwardly rectifying channel subfamily J member 12)
- NAXD (NAD(P)HX dehydratase)
- BMAL1 (basic helix-loop-helix ARNT like 1)
- ABCA3 (ATP binding cassette subfamily A member 3)
- ITGA4 (integrin subunit alpha 4)
- ANKRD10 (ankyrin repeat domain 10)
- COPS8 (COP9 signalosome subunit 8)
- AURKA (aurora kinase A)
- CYP2A7 (cytochrome P450 family 2 subfamily A member 7)
- HUS1 (HUS1 checkpoint clamp component)
- NFIB (nuclear factor I B)
- NKAPD1 (NKAP domain containing 1)
- ATN1 (atrophin 1)
- ARL6IP4 (ARF like GTPase 6 interacting protein 4)
- CPOX (coproporphyrinogen oxidase)
- ATP2B2 (ATPase plasma membrane Ca2+ transporting 2)
- PRAMEF11 (PRAME family member 11)
- PPP1CA (protein phosphatase 1 catalytic subunit alpha)
- ITGBL1 (integrin subunit beta like 1)
- NRXN2 (neurexin 2)
- H2BC8 (H2B clustered histone 8)
- EN1 (engrailed homeobox 1)
- ARHGAP35 (Rho GTPase activating protein 35)
- ATXN1 (ataxin 1)
- TCF12 (transcription factor 12)
- KRT31 (keratin 31)
- CACNA1G (calcium voltage-gated channel subunit alpha1 G)
- KIF5C (kinesin family member 5C)
- NPTN (neuroplastin)
- NR0B1 (nuclear receptor subfamily 0 group B member 1)
- ETF1 (eukaryotic translation termination factor 1)
- CASP6 (caspase 6)
- ITPR1 (inositol 1,4,5-trisphosphate receptor type 1)
- C6orf62 (chromosome 6 open reading frame 62)
- NRIP3 (nuclear receptor interacting protein 3)
- LYRM9 (LYR motif containing 9)
- PRKCI (protein kinase C iota)
- IFNA14 (interferon alpha 14)
- MAPKBP1 (mitogen-activated protein kinase binding protein 1)
- MAT2A (methionine adenosyltransferase 2A)
- DKFZP434A062 (uncharacterized LOC26102)
- NR0B2 (nuclear receptor subfamily 0 group B member 2)
- EFCAB11 (EF-hand calcium binding domain 11)
- EIF1AX (eukaryotic translation initiation factor 1A X-linked)
- ZCCHC24 (zinc finger CCHC-type containing 24)
- POU4F2 (POU class 4 homeobox 2)
- ITGB4 (integrin subunit beta 4)
- APOE (apolipoprotein E)
- GJB3 (gap junction protein beta 3)
- FOSL2 (FOS like 2, AP-1 transcription factor subunit)
- MARS1 (methionyl-tRNA synthetase 1)
- CMAS (cytidine monophosphate N-acetylneuraminic acid synthetase)
- GAPDH (glyceraldehyde-3-phosphate dehydrogenase)
- TAF4 (TATA-box binding protein associated factor 4)
- ACTB (actin beta)
- NRXN3 (neurexin 3)
- PAGR1 (PAXIP1 associated glutamate rich protein 1)
- NPM1 (nucleophosmin 1)
- PRR14 (proline rich 14)
- CCHCR1 (coiled-coil alpha-helical rod protein 1)
- NR3C1 (nuclear receptor subfamily 3 group C member 1)
- NOTCH1 (notch receptor 1)
- LGALS3BP (galectin 3 binding protein)
- HIC2 (HIC ZBTB transcriptional repressor 2)
- FAM53B (family with sequence similarity 53 member B)
- NPRL3 (NPR3 like, GATOR1 complex subunit)
- TEAD3 (TEA domain transcription factor 3)
- SLC27A3 (solute carrier family 27 member 3)
- ATP2B3 (ATPase plasma membrane Ca2+ transporting 3)
- C6orf47 (chromosome 6 open reading frame 47)
- GLRA2 (glycine receptor alpha 2)
- CACNA1H (calcium voltage-gated channel subunit alpha1 H)
- CCT6A (chaperonin containing TCP1 subunit 6A)
- ACO2 (aconitase 2)
- EPAS1 (endothelial PAS domain protein 1)
- IFT74 (intraflagellar transport 74)

Down-regulated or lower (91):
AAGAB ABCA2 ADSL AGXT ALDH6A1 AP1M2 AP3D1 APBB2 ARHGAP25 ARHGAP26 ARID5B ARMCX6 ASIC2 ATP5PO ATXN7L1 BBIP1 BCR BHMT BUB1 CACNA1I CACNG4 CALHM2 CALR CAPRIN2 CD28
CD40 CD7 CEACAM5 CEBPE CHMP1B CLDN7 CLN8 CNPY2 COL19A1 CRHR2 CRYZ CSNK1A1 CXCR4 CYTL1 DCTN3 DDX31 DDX3X DHX29 DIMT1 DNAJC22 DOP1A DRAM1 DUSP3 DYNC2LI1 EIF3M
EML3 EML4 EPHA7 EPS8L1 ERBIN GH1 GLP2R GLYAT GRAMD1C HLA-DMA ITPKC KCTD5 KIAA0753 KIF14 KNL1 MAPKAPK2 NUSAP1 ODAD2 PGRMC1 PHKG2 PLA2G15 PPAN PTK2B PTPN1 PXN
SEC22B SH3BP5 SLC66A2 SMNDC1 STUM TBC1D9B TNF TOP2A ZMYM2 ZNF783 ZNF787 ZNF79 ZNHIT2 ZNHIT3 ZNHIT6 ZSCAN12
